Gene list: AA-01-PS31_0.1uM
Species: Homo sapiens
Database: Harmonizome dataset NIBR DRUG-seq U2OS MoA Box Gene Expression Profiles
Description: Dose=0.1uM, US10336774, Example 52, SHP2 allosteric inhibitor targeting PTPN11 (Novartis, 118247752)
Link: https://pubchem.ncbi.nlm.nih.gov/compound/118247752
Set type: drug perturbation
Association: gene-drug perturbation associations by differential expression of gene following drug perturbation
Measurement: gene expression by RNA-seq

Increased expression (3):
- ARL9 (ARF like GTPase 9)
- BLVRB (biliverdin reductase B)
- LSM7 (LSM7 homolog, U6 small nuclear RNA and mRNA degradation associated)

Decreased expression (1):
- DLGAP5 (DLG associated protein 5)
